# Cell-essential genes in KNS-62

Organism: Homo sapiens
Source: BioGRID ORCS
Library: Avana (CRISPRn, knockout, Cas9)
Format: Pool, negative selection
Genes scored: 17670
Analysis: CERES
Hit criterion: Score.2 (FDR) < 0.05
Study: Meyers RM (2017), PMID 29083409

To identify gene hits at an FDR < 0.05, ORCS estimated FDRs for the CERES Avana dataset using customized gold-standard positive and negative sets of genes. The custom positive set included genes essential in at least 90% of cell lines in both the CERES Avana dataset (PMID:29083409) and the 10 lines included in Bertomeu et al. (PMID:29038160). The custom negative set included genes essential in zero cell lines from one of the two datasets and in <=10% of the other dataset.

Hits (2143):
RAN, RPS11, CDC45, BUB3, RPL12, SS18L2, CHAF1B, LSM2, RPP21, SNRPD2, RPS20, POLR1C, CDC23, SARS1, NCAPG, RPL23, VPS25, PSMB3, VCP, PSMD14, SMU1, MYC, HAUS1, RUVBL1, PAFAH1B1,
ATP6V0C, PSMA1, TBC1D3C, POLR2I, ATP6V1B2, ATP6V1F, FARSB, PSMD7, SNRPD1, HNRNPK, EEF2, PRPF19, CDK9, POLR2B, YARS2, TXNL4A, DBR1, PPWD1, AURKB, CCT3, KPNB1, CKAP5, PCNA, MAK16, PSMD4,
SPC24, MTBP, SNRPF, DONSON, GINS2, NEDD1, CDC123, NELFB, MRPL21, LTO1, ESPL1, LONP1, DDB1, WEE1, LYRM4, WDR18, SF1, EIF3A, DNAJC17, PSMB4, ISCU, DHX37, SOD1, POLR2L, PSMA2,
DPAGT1, INTS11, RPS16, SRSF2, ANAPC11, HSPA9, AIRIM, CDC16, POLD3, CDCA8, DTL, RACK1, UTP4, WDR82, NEDD8, EIF2S1, POLR2J, CLNS1A, SRSF7, TUBB, NOL10, LRR1, POLR3H, YARS1, RPL8,
DDX49, PAK1IP1, POLR3A, TRNT1, EIF4A1, RPL10A, PSMG4, XAB2, AARS1, RPL27, U2AF2, MASTL, POLD1, PELP1, TRRAP, TOP2A, NDUFS5, HARS1, GINS1, RPS9, COPS5, PRPF8, RPS6, DYNLRB1, SNRNP200,
RPL18, WDR1, PSMB6, HARS2, DDX54, PHF5A, PSMA3, ETF1, PSMA6, PWP2, SF3A1, NARS1, SNRPB, DDX41, PUF60, TARS1, RUVBL2, NFS1, SAE1, IMP4, TRMT112, SNRPE, RPAIN, POP5, KIF11,
ATP6V0B, RAE1, NCBP2, RBM22, SCAP, WDR43, CDC20, EIF3CL, CHMP6, CDK1, SUPV3L1, WDR5, MED30, TUT1, PSMB5, GUK1, PDRG1, RPL37, ANKLE2, YKT6, CLTC, YJU2, RPL32, MRPS21, PMPCA,
HYOU1, RPS14, FAU, CCT4, ZMAT2, XPO1, SMC2, DDX55, SF3B4, SDE2, XRN2, TOP3A, PRELID1, THAP1, POLR2A, TAMM41, RPL4, POLR3B, SF3B3, RNPC3, CDK7, CIAO1, RPL19, RRM2, COPS6,
CHEK1, CAPZB, POLR1A, MARS2, GRPEL1, TIMM10, RPL14, RPS29, OSGEP, LETM1, MCM5, MED8, TSR1, CSNK2B, MDN1, U2AF1, SBDS, RFC3, RPL24, RABGGTB, FCF1, PCBP1, NIP7, BIRC5, SNRNP25,
CYC1, DHX8, TBCB, ZPR1, NUP93, LUC7L3, RSL24D1, NUP43, ATP6V1G1, SPOUT1, WDR77, ATP2A2, PSMD13, SF3B5, URB1, MIS18A, NUDT21, SNRPA1, RPL3, ATP6V1A, POLR3K, PPP4C, LARS2, PRPF4, CHCHD4,
CDC27, COPG1, PRPF31, RPL7, RNGTT, RPS15A, DDX56, UPF1, PSMA5, ZBTB11, UQCRC2, DHDDS, MMS22L, NSF, POLR2D, GTPBP4, IARS1, BRF2, MTPAP, EIF1AD, DYNC1H1, POLR2G, CTCF, TAF1C, SNAPC5,
TOMM22, COPB1, SSU72, TUBGCP2, UBTF, CENPN, POLR2E, DNM2, BUD23, GGPS1, PRPF38B, PRPF38A, WDR75, CDC7, UBL5, COPB2, HAUS5, NACA, RPN1, PRELID3B, PLK1, TRAPPC3, WDR12, CIAO3, FNTB,
NUF2, TUBG1, SYS1, RPL9, PSMD11, MCM7, RPS3, NOP58, SEC13, DMAP1, ELOB, MRPL10, RRP12, PCBP2, NOL9, RPP40, SNW1, ZNHIT2, PHB1, RPS17, NDC80, SNRNP27, FARS2, RPL31, ALG2,
UTP15, METTL16, INTS3, UBE2N, PSMD3, EIF2B3, SLU7, KIF18A, CFAP298, CARS1, PSMD6, PSMB2, RCC1, SFPQ, KANSL3, MRPS16, INTS9, SF3A2, KARS1, PRPF6, SRP14, TAF6, THOC7, TBC1D3H, CHMP5,
RPL11, NAA15, NCBP1, XRCC6, ECD, PIK3C3, COA7, DHX15, DDX10, PSMA4, SNAPC1, URI1, CRCP, GEMIN5, POLR2C, ATP5ME, QARS1, ALG11, NDUFB6, TUBA1C, FBL, RPL5, ARL2, RPLP0, MRPS12,
ARIH1, ZMAT5, RFC2, COPS3, DAD1, EIF3G, BUD31, TTC27, ERH, RBM14, EIF3I, MRPL57, ACTL6A, PFDN2, COPE, NDUFB3, CIAPIN1, AFG3L2, DYNC1I2, SEC61A1, TRAPPC1, PI4KA, UTP20, TICRR, TANGO6,
IARS2, SNAP23, MRPL41, CTDP1, NOC3L, POLR1B, PTCD3, HNRNPC, HEATR1, RPA3, MRPL43, NDUFA8, CENPK, KRR1, RPL37A, NDUFS1, CDC5L, SNRPG, WDR3, NPLOC4, CPSF1, MTOR, HNRNPM, NAA50, NDUFS8,
RPS13, METTL14, EARS2, MRPL33, RPP14, PDCD11, TXN, PRMT1, IMP3, MRPL4, RPA1, GPN1, LSM7, MTREX, NOP2, EXOSC6, TRIAP1, MRPL12, MED11, SRSF1, TINF2, ANAPC2, CHAF1A, RARS2, RSL1D1,
TIMELESS, RRS1, EIF5, SRBD1, ORC6, PNPT1, TRAPPC11, CHCHD1, SUPT6H, NELFA, MYBBP1A, CNOT3, PSMC3, NDUFA11, MRPL34, CLP1, PET117, CDT1, DPH3, SNRPC, HINFP, CDIPT, COPA, STRAP, CENPW,
HAUS4, NUP133, BMS1, RIOK1, MRPL38, RPL26, GNB1L, RPL18A, MCM2, RFC5, NUP85, RIOK2, CPSF4, PRIM1, NUTF2, MED22, WDR74, SEH1L, RPL17, BYSL, CHMP2A, ALG1, DNAAF10, SUPT5H, EXOSC8,
WDHD1, TMA16, UTP3, TONSL, NSA2, CENATAC, RABGGTA, MRPS6, UBE2M, GTF2H4, MRPL18, PPP1R8, USP36, RBM8A, SNU13, NDUFAF7, POLR2K, CCT2, RPS24, POLE, SNRNP35, WBP11, EIF2B2, MMS19, RACGAP1,
PDCD2, RPS15, GTF2B, MRPL39, SSBP1, GTF2A2, SRSF11, SPC25, NHP2, IK, PRMT5, POLRMT, SAP30BP, RRP1, BORA, ACTR6, MARS1, CIAO2B, SMARCB1, SF3B1, PRC1, CENPA, SNAPC2, ALDOA, NIFK,
NOP14, RPS28, SYMPK, WDR55, CWC22, RBM25, PFDN6, PTPN23, WDR7, HJURP, NLE1, RPL7A, EXOSC2, ABCE1, TARS2, CSE1L, NDUFA6, BUB1B, CPSF2, RBBP4, SF3A3, PMF1, RPL35, ILF3, TCP1,
ECT2, PLK4, PGS1, RPS19, FOXD4, SNAPC3, SAP18, CCNA2, EPRS1, NDOR1, VARS2, COPS8, RAD9A, BRIX1, MRPL40, POLR3F, SMG1, DHPS, ARCN1, TRAPPC4, KAT8, PYROXD1, RPL13, RAD21, MRPL15,
GAPDH, NDUFB9, MED4, TOE1, CHERP, NOP16, POLE2, PPP2R1A, ELP6, SSRP1, MRPS11, LSM8, RPS27A, GFM1, SRSF3, PMPCB, PSMC5, HSPA5, EXOSC10, CYCS, VHL, TNPO3, ANAPC1, RPLP2, RPAP2,
SBNO1, UBA2, EXOSC5, MIS18BP1, CDC6, GTF3A, RRM1, PLRG1, EIF4A3, RPP30, TBL3, OIP5, UROD, RPS23, EIF5A, TBCA, DDX47, NOP10, RPS25, PPA2, GNL2, COPZ1, FDXR, RAD51D, HSPE1,
THOC1, MRPL20, IPO11, AHCTF1, TMED7, GRWD1, RPL38, MBTPS1, RFT1, RPAP1, LRPPRC, ANAPC13, RPS18, MRPL28, TAF5, ISY1, NOL7, GPN3, AARS2, UFD1, ACTR2, RPL15, VPS28, MNAT1, MCM4,
SPRTN, IPO13, SHQ1, PPIL4, NDUFB7, EEF1G, RMP64, PPP6C, COX7C, GPN2, EIF3E, MRPL53, XPO5, SRRM1, SMC3, EFTUD2, COA6, TAF7, GLRX5, NAPA, LSM6, PPA1, NDUFA2, ACTR1A, TOMM40,
POLA2, GRSF1, RBBP5, PSMC2, TBCC, TTI1, MYBL2, SLC39A7, RTCB, DHX33, INTS5, AFG2B, PHB2, RANGAP1, MRPS23, FARSA, NDUFB10, GSPT1, NVL, CRNKL1, NUS1, TTC4, MRPL35, COPS4, RPA2,
ERCC2, SLC25A26, MRPL45, CHD4, PARS2, DCTN5, THOC3, RPL7L1, PRORP, SRP19, ZNF407, DSN1, ISCA2, PSMG3, MRPS24, MPHOSPH10, NAPG, MRPL13, ATP5F1A, SMN2, USP5, SNRNP70, RNMT, CSTF1, HIRA,
PCID2, NOP56, PAXBP1, CMTR1, EIF4E, COX5B, SRP54, TARDBP, VPS45, GEMIN6, MCM3AP, SNRPD3, H2BC11, PTPA, FXN, NMD3, RPS7, SASS6, NAE1, QRSL1, RAD51, ELAC2, LARS1, TUBGCP4, MRPL16,
ZBTB35, PPAN, GARS1, MRPS10, KIF23, COX17, MCM6, PRPF40A, RAD17, ALG14, RABIF, CCT8, PSMD1, LSM4, CCNH, SCD, ESF1, COG3, EBNA1BP2, EIF3D, ELP5, H2BC14, ATP5F1D, RBM28, SMG6,
SNRNP48, UPF2, SRFBP1, VIRMA, VARS1, TFB2M, XRCC2, RBMXL1, PPP1R12A, TBCD, INTS1, EIF3B, TIMM44, MFN2, RPS8, EXOC2, NRDE2, POLR2F, AURKA, NDUFA10, EXOSC4, CDC37, DNAJC11, NOC4L, NSMCE1,
TMEM258, PSMG1, KIN, DCTN2, PHAX, TRAPPC5, MED18, DARS1, NFYC, TTI2, BRD4, ATL2, SF3B2, PES1, DDX24, NXF1, GET1, SKP2, FECH, SNUPN, PSMB7, NOB1, HMBS, EIF2B4, SYF2,
RAB6A, RPF2, MRPL14, RPL36, USP8, NUP205, GMPPB, UQCRH, EIF2B1, HSPD1, EP400, NUP88, VPS13D, GTF2E2, ELP3, WARS1, NOL6, H3C15, PAM16, SUPT16H, SNF8, NOL12, ATR, MRM3, SLC7A6OS,
LSM3, MRPS34, DDX42, MRPL23, RRN3, DNAJA3, ROMO1, WNK1, CEBPZ, ATP5F1E, SNIP1, COX4I1, ZNF830, RPS12, NHLRC2, POLR3E, ELP1, PREB, GINS4, HSD17B12, SARS2, SEM1, POLG, COQ4, MRPS9,
UTP18, NDUFS7, COA5, UBA3, NCAPH, HAUS3, VPS51, POLR1E, ANKRD20A2P, GEMIN4, EIF3H, NDUFAB1, MRPL2, ANAPC4, NAT10, AQP7, CPSF3, PELO, CMPK1, TWNK, PAF1, SPCS2, CDCA5, DCTN6, TPT1,
CDC42, CACTIN, UQCRB, THOC5, VMA22, DDX18, PABPN1, SRP72, PSMA7, UQCRFS1, TAF2, SART3, UBE2L3, RBBP8, CINP, RAB10, COQ7, HNRNPL, ZNF574, ATP5PO, STX18, C1QBP, DNM1L, RBM19, UBAP1,
BANP, IBA57, POLR3C, MRPL49, TOP1, ZNF207, BARD1, NSMCE3, MED6, GTF2E1, HAUS6, SMC6, SUGP1, ATP1A1, PNO1, GPS1, NCAPD2, SURF6, POLD2, GTF3C6, MRPS25, MTG2, NDUFC2, RPS2, NOP9,
MRPL55, MRPS14, SCFD1, CXXC1, SGO1, MRPL17, TAF8, ATP5F1C, CAP1, PCF11, TPX2, KTI12, MCM3, MIPEP, ATP6V1E1, INTS14, MED28, TAF1B, MRPS27, TRAIP, EEF1A1, VPS41, TOMM20, UTP23, PSMG2,
EXOSC7, EIF3M, FIP1L1, METTL3, PPP1R11, MRPL32, MRE11, COX6C, HAUS8, TSEN54, PSMC4, RPL23A, UQCRC1, RIC1, TOPBP1, VPS18, RBM39, KRABD5, WDR70, NDUFB4, UQCRQ, SPCS3, SACM1L, SART1, NDC1,
MFAP1, METTL17, SUPT4H1, RBM17, INCENP, TAPT1, POLG2, TUBGCP3, CNIH4, NDUFAF3, SCO1, GBF1, NMT1, BRF1, MRPS5, ABCF1, FAF2, PPIE, MED17, NDUFA9, SOD2, CCDC86, MRPL22, MED24, TPR,
VMA12, HNRNPU, NDUFV2, SMNDC1, AFG2A, EXOSC3, CDK11A, PRP4K, PRPF3, ZC3H8, CSNK1A1, SF3B6, MED7, EWSR1, RNPS1, PYURF, RPLP1, RMI1, TSG101, STXBP3, RPS27, DDX51, ZC3H18, UBE2I, NOL8,
CDC40, DICER1, DDX27, SON, CHMP3, DDX59, SUMO2, GET3, CHMP7, UQCR10, PFDN1, GNL3, DDX20, KRI1, GINS3, MED9, GOSR2, DR1, MRPL54, RPTOR, GFER, NDUFB8, FAM86B1, PPP1R10, NUCLEOLIN,
PLA2G10, GTF3C4, COX5A, SNRNP40, MTERF4, TP53RK, CHORDC1, SKA3, TTK, DNAJC8, NSUN4, INTS7, GTF2A1, ZBTB17, SLC25A3, PABPC1, PKMYT1, NDUFS2, ADAT2, TRAPPC8, INTS4, DAP3, EFL1, TFAM, POTEG,
RPS19BP1, TRUB2, COQ2, AQR, RBSN, DDX23, TELO2, XRCC3, PPARGC1B, DCTN3, ACTR10, TERF2, DIS3, BANF1, TTC1, NUP153, STARD7, SMC4, NRF1, TACC3, SEC61G, OTOP1, NRBP1, RARS1, ATP6V1H,
FOXRED1, HYPK, MED20, CSTF3, ATP5F1B, RPF1, MRPS7, MAD2L2, BOP1, POLR3D, RTTN, MIS12, RNF4, PPP2CA, PWP1, MED21, ARF4, KAT5, ATPAF2, MRPS22, SLC25A28, CARS2, CUL1, GLE1, NOC2L,
DDOST, RPS21, SENP6, INTS13, RPUSD3, NUP160, TEN1, ST20-MTHFS, PPP1R7, ADAT3, POLR1H, YJU2B, CEP192, PPP2R3C, MRTO4, CCND1, MRPL44, COX6B1, SMG5, MED26, HGS, MRM2, COX19, GTF3C5, RTRAF,
RBBP6, COG2, PIK3R4, UTP11, ARHGEF7, GTF2F2, RCC1L, CPSF6, CTNNBL1, PKM, SPDL1, VPS33A, CEP43, CUL3, AAMP, CPOX, DDX11, LSM10, PSMD12, GAK, CDC26, ATP5MF, SFSWAP, SERPINB6, TUBGCP5,
CAMLG, FTSJ3, DDX28, POP1, BCS1L, MEPCE, SMARCE1, INTS15, ANKRD49, RPL27A, C9orf78, NUBP2, TXNL4B, FAM32A, ILF2, ZNF492, DNAJC9, RPE, FMC1-LUC7L2, TP63, FEN1, USP39, PTPMT1, ACSL3, PPIL2,
NDUFAF8, TRIT1, HDAC3, TFIP11, DOHH, DARS2, HSCB, WDR46, LSM11, TAF1D, MRPS28, NDUFV1, TGFBRAP1, MRPL3, RPS3A, TSEN2, H2BC4, XRCC5, TUBGCP6, ATP6V1D, AK6, UBA52, DHX9, REXO2, ZNHIT3,
URB2, GTPBP10, SLC35B1, SETD1A, ZNG1B, USP37, TGS1, UBC, THG1L, GTPBP8, SNAPC4, NPAT, MRPS31, SLBP, MRPS26, GTF2H2C, KDM8, POLR2H, NUBP1, MRGBP, RCL1, BRCA1, PNKP, CCT5, RBM42,
NUP214, MRPL27, INS, CDK2, AURKAIP1, UBE2D3, ORC1, PGAM1, RRP7A, CEP131, BTF3, ACTR8, NDUFAF1, PSMD8, ORC3, DUT, MAD2L1, SEC16A, NUP62, LSM5, RBFA, NUDC, NAF1, ARMC7, RTF2,
LENG8, ANAPC15, TCOF1, THAP12, RGPD6, ACTB, UBR4, COXFA4, USPL1, RPN2, ELP2, LTV1, TEFM, MRPL50, CCNK, CDC73, EXOC4, COX11, URM1, SRP9, NUP107, JAZF1, EXOC1, CCDC174, DCTN4,
TSPYL5, PFN1, MRPL1, CCT6A, U2SURP, DRAP1, RPL6, NDUFB2, PTCD1, ACIN1, NDUFAF4, YAE1, ATP6V1C1, ANAPC10, GATB, PSMB1, MRPL46, RPUSD4, SGF29, IPO7, NXT1, ATP5PB, YPEL5, WARS2, ATP5PF,
SRF, MRPS2, RPL17-C18orf32, ESS2, DERL2, EIF4B, IPO9, MRPL51, POLR1F, MED1, TICAM2, YEATS2, CLUH, SRSF6, MRPL36, DNLZ, ALYREF, CEPT1, GTF3C1, EIF2B5, ALG1L1P, SKP1, COA3, SPTLC1, TFB1M,
TRMT5, SPDYE1, DHX16, NUP35, NBAS, TAF10, ERCC3, TEX10, NELFCD, MYH9, TUBB8, RNF20, EMC3, SRRT, BCLAF1, TIMMDC1, SCO2, EIF2AK3, KRTAP5-7, HLA-C, CTC1, GEMIN7, MTRF1L, LSG1, PSMC1,
NUP54, ARFRP1, IFITM3, MTG1, RPS5, STX4, NOL11, STX5, MOCS3, TIPIN, H2BC13, PSMC6, ORC5, RAD51C, SMG7, NDUFA5, EIF3F, PNN, HNRNPH1, SUCO, NSMCE2, LCE1C, BRCA2, DOLK, RRP15,
CRACD, SDAD1, AP2M1, DDX21, DPH6, NDUFA3, CUL2, COX15, NDUFC1, PPP1R2, MRPL19, PDSS1, CDK6, ATP5MG, FAM25G, NPM1, RNASEH2A, PTDSS1, FAM133B, PPY, ISG20L2, GADD45GIP1, TSEN34, ARGLU1, FASTKD5,
CENPP, YRDC, CCDC59, KRTAP4-2, RHEB, ECSIT, TIMM29, NARS2, RPP38, MZT1, SRP68, CRLS1, TOMM70, OR4F4, NOM1, EXOSC1, DPH1, MRPS18C, RPL30, HMGB1, ORC4, CENPT, CFDP1, TBCE, COPS2,
PPIL1, ANAPC5, ZNG1C, AKIRIN2, ERAL1, NAA20, ACAD9, MRPL24, UTP6, BDP1, HSPA13, AP2S1, ZNF468, CHCHD5, NOP53, ELOC, EIF6, ZNF236, TTF2, TIMM13, SSB, ZCCHC9, STIL, ZCRB1, HMGCS1,
DENR, EXOC3, VRK1, YTHDC1, STRIP1, ISCA1, USE1, GLMN, RPAP3, VPS8, TNNT2, ASF1B, BUB1, POLR1G, RPSA, TADA3, EXOSC9, DDX46, NUBPL, RAD50, 729574, TIMM9, C1D, FDX1, PGD,
LINC03124, PSMD2, RPL34, MED27, GALP, SLC33A1, NAA35, TIMM23, VMP1, NCAPG2, TSFM, DDX1, MAEA, GTF2H1, E4F1, NOPCHAP1, MRPL37, RTF1, PPRC1, RTEL1, SRPRB, MRPL30, CSDE1, RPL41, PDE12,
RNH1, PRRC2A, MALSU1, WDR33, GTF3C2, ATRIP, INTS8, CTR9, UBE2G2, CWC25, LIN52, FOXD4L6, GTF2H3, EEF2KMT, MRPS17, DCTN1, POP4, NDUFAF5, DDX6, ABT1, RSRC2, DCLRE1B, CENPH, ATP6V0D1, TAF1A,
SMARCA4, ELL, ENO1, WDR26, EEF1B2, GTF2H2, WWTR1, DDX5, PDPK1, NFYB, TFAP4, CTU2, CFAP20, YEATS4, FBXO5, MRPS18B, RPL36AL, TIMM17A, RBM48, RHOA, ARPC4, LARP1, AHCY, GGTLC2, AATF,
MCMBP, WDR25, UFM1, GSTT2B, UBR5, NAA25, GOLGA6A, KNL1, UTP25, APC, ACTL7B, EIF1, COX18, ZNHIT6, ZNF559, HMGN2, MRPL9, DIMT1, HSPE1-MOB4, DDX39B, MRPL58, COX10, TMEM242, PRKRIP1, H2BC6,
TIMM22, KCMF1, EFR3A, GATC, VEZT, PITRM1, MED19, GTF2F1, NDUFAF6, DPH2, SAMM50, MRPL47, ANLN, SRSF10, OLFML3, TBP, KIF14, VPS72, NOTCH2NLA, SREBF1, RNF14, AGAP6, LRRC15, METAP1, OR1E2,
NBPF3, ZZZ3, CENPC, NUDCD3, DDX19A, PRDM10, HEMK2, MCAT, TBC1D28, CENPE, SKA1, RRP9, GJA3, OSTC, ZW10, POU5F1B, IFITM2, TPRKB, CKS1B, TNFAIP2, TRMT10C, CNN2, DDX52, H2AX, PPIH,
NOA1, ZNF317, MRPS18A, CEP152, INTS2, UBE2C, GAR1, NCAPD3, C19orf53, EMC1, KLC2, ARGFX, TXN2, MRPS35, TRMT6, KIF20A, EPN3, COQ5, HSP90B1, NFU1, FNTA, DHX30, KRT10, NCAPH2, MRPS30,
POP7, MED31, MRPL48, SLC25A10, PSME1, ZNF253, SDC1, HNRNPF, SERBP1, CCNC, ZNF254, CHGA, H2BC15, RANBP3, H3C13, NR2C2AP, RANBP2, DLG5, KLF5, MANF, ZNF133, TPI1, CDCA3, DBF4, SRCAP,
H2AC13, NELFE, MTIF2, IYD, SRPRA, EXOC7, AASDHPPT, AAAS, TUFM, TAF12, COG4, ADRM1, COX16, PNISR, LRRC37A3, TMED8, ZMYND8, MRPL11, EIF4G1, RBX1, CYB5B, CWF19L2, RBAK-RBAKDN, HMGCR, PDAP1,
FBLIM1, EXOC5, MICOS10, TBC1D3B, H2BC3, NUP98, PDCD6, CCT7, CADM4, ZWINT, SPATA31A6, KLF16, CNOT1, RNASEH2C, MTRNR2L1, EIF4G2, SURF1, NUP155, WBP1L, MED29, MOG, GOLGA8K, MAU2, PC, CDAN1,
ATP2B1, HUS1, CLSPN, CCNB1, OR1D2, DDTL, ZNF816-ZNF321P, GPATCH1, WTAP, MLST8, LAMTOR2, OR2T5, BNIP1, RREB1, OGFOD1, MCRS1, UQCC2, GFM2, ZNG1E, ACTR1B, MVK, NASP, BCAS2, CCDC30, SMC5,
ARID3A, PDSS2, SNRPB2, CMKLR1, OXA1L, CCDC144A, SYVN1, COX6A1, PRPF18, ATF4, MYO1H, PPP1CA, MTERF3, MAGOH, JUNB, ZNF676, PPP1CB, EMC7, RPL28, PDCD5, HAMP, IFT70A, SIGLEC14, ACOT12, FDX2,
YPEL1, USP7, MPHOSPH6, ABHD11, TXNRD1, RGP1, BTF3L4, CFL1, DHX36, ICE1, DGCR8, OR11H1, RPS10, PDCD7, DTYMK, KANSL2, RHOQ, INTS6, ANKRD36, ALX3, BUD13, CEP68, RFC4, ZNF24, SETDB1,
TFDP1, NDUFS3, UROS, ZNF335, AGAP5, NKAPD1, PRAMEF6, CFLAR, YY1, MED23, LRRC37B, H2AC20, CACNB3, EIF5B, COX20, RAD1, PRAMEF17, NUCB1, E2F1, CPAP, CTBP2, SDHD, LIAS, TNNT1, DPPA5,
OPA1, GARIN5A, H2BC18, NAA40, PYM1, CSNK1D, NGRN, TREML2, SLC39A5, DYNLL1, UQCC1, CEP85, CD2BP2, ABHD17A, RUMY2, NPIPA1, PPIA, SGPP1, TERF1, TFRC, DMKN, MRPS33, RNF40, BHMT2, VPS37A,
DMRTA2, TADA2B, KRT8, UBA5, H2AC4, EGLN2, CCDC51, OR7D4, GPR61, YBX1, TPP2, ABCG1, CDK12, TRAF2, CASC3, TIMCC, ZFC3H1, H2AC12, TEDC1, SEPSECS, TPM2, NFRKB, LIG3, C1QTNF4, NOLC1,
SSBP3, DNTTIP2, WSCD2, LIN54, BRD8, SMARCD1, UBE2H, ELOA3BP, NBEAL1, OR2T4, OR7A17, SLIRP, KRT17, RINT1, HAPSTR1, TBC1D29P, FOXD4L5, TUBA1A, MIMS1, MTRNR2L8, PPAN-P2RY11, RPRD1B, PSG8, DPY19L2, PPP1R15B,
PPOX, OR6F1, WBP1, TMEM184A, ATXN10, STAT5A, TEPSIN, RGPD2, ECT2L, FKBP3, CXCL14, CCNL1, DPH5, ACO2, SLC25A51, DHX38, FLII, OSBP, ACTR3, BTAF1, LCE3C, RPL13A, NSL1, ACTR5, UCN,
CNOT9, RMND1, DIDO1, C6orf15, CHP1, OR2T3, NDUFB5, SDHAF2, TRA2B, TAF13, NPIPA5, RCOR1, CBX1, PSD4, CROCC, ITGB7, VPS16, NEUROG3, PRPF39, TRMT61A, BTBD9, MST1, CDC42SE1, EPOP, PRODH2,
FRG2C, PEF1, DNAJC13, CNTNAP1, NUDT4, ARMC6, RNF8, USF2, PSAT1, ASS1, GPR45, ZFP36L2, OR5K2, COG8, RNASEH1, PISD, MINDY2, CDRT15P3, KDM2A, EXOC8, OR2T29, ADAM11, OR1J1, STON1-GTF2A1L, NDUFA13,
TULP1, BRAT1, FRG2, OR4S1, GMNN, LAMTOR3, TLN1, PTAR1, MKNK1, CENPS, GABPB1, FAAP24, H2AC14, CFD, HTT, ARID1A, SLC4A5, PIP5K1A, SELENOI, POT1, FNBP4, PGPEP1, IGSF3, LTBP3, ZDHHC17,
CLPX, RAVER1, TUBB1, WDR88, INO80B, KEAP1, TIPRL, STN1, GYS1, DPF2, VAC14, TOR2A, HECTD1, ESRRA, SMARCC1, KIFC2, ARRB1, SEC61B, GPR17, MGAT1, CCDC43, MAT2A, COA4, GATAD2A, USP10,
TCERG1, CBLL1, MED10, USP6, RFFL, CPAMD8, WDR83, CDYL, METAP2, TTF1, ERICH5, GSDMA, CIT, THAP11, RNF123, PTBP1, TMSB10, NUMBL, CDH26, GTF3C3, DPPA3, CSDC2, PDE4DIP, PALB2, WDR83OS,
LAMTOR4, ASF1A, FGF10, DUXA, BCCIP, CCAR1, H1-4, SLC35G6, MPP3, HRAS, ELMOD3, SINHCAF, SPNS1, LPCAT3, LSP1, CHTF8, PRR5-ARHGAP8, SLC2A1

Cells: KNS-62 (Lung Cancer Cell Line)
Setup: Timecourse, 21 Days
Phenotype: cell proliferation
